Set: Commensal Microbiota Modulate Skin GSE98877 1
Species: Mus musculus
Database: Enrichr library RNAseq Automatic GEO Signatures Mouse
Study: GSE98877
Set type: genes differentially expressed between conditions of a GEO RNA-seq study

Up-regulated or higher (249):
Acan, Acot1, Acsl3, Acsm3, Actn4, Acvr1b, Adamts20, Adcy8, Afap1l2, Ahi1, Ajuba, Aldoc, Arhgap35, Arhgef17, Arhgef19, Arl15, Armh3, Bco1, Bcor, Bhlhb9, Bmp7, C2cd2l, Cacnb3, Cacng4, Calhm5,
Camsap1, Carmil1, Cbx2, Ccdc136, Ccdc92, Cdc25a, Cdr2, Cfap54, Cftr, Chd4, Chd9, Chst5, Chsy3, Cldn14, Cldn20, Cnbd2, Cnksr3, Cnn3, Col11a1, Copg2, Cplx2, Cpne4, Cryl1, Ctps1, Ctxn1,
Cwc27, Dcun1d4, Dgcr2, Dis3l2, Dok4, Dusp4, Dusp8, Dvl2, Dynlt1b, Edc3, Eeig1, Efnb1, Egr1, Emp2, Enc1, Entpd3, Epha1, Erbb2, Erfe, Esrp1, Erf, Ets2, Etv3l, Exog, F2rl1,
Fads2, Fbl-ps2, Fbxo21, Fbxo46, Fgfr3, Fhdc1, Fjx1, Fosl2, Fzd6, Gm26595, Golm2, Gpn3, Gpr161, Gpsm2, Grik3, Gtf2ird1, Hdac4, Heyl, Hmgb3, Hmgxb3, Hoxb8, Hunk, Jun, Kcnab3, Kctd3,
Kdm1a, Kdm3a, Kif26b, Klhdc8a, Klhl12, Klhl25, Krt32, Krt8, Krtap27-1, Lap3, Lclat1, Ldlrad3, Lingo1, Lrig1, Lrig3, Lrrn2, Lzts2, Maco1, Magi1, Maml1, Maml3, Marveld2, Med22, Mex3c, Micall2,
Mid1-ps1, Miga1, Moap1, Morn4, Mpp2, Mpzl1, Mta2, Mtss2, Myh14, Nab2, Ncs1, Neo1, Nfil3, Nipsnap1, Nkd2, Noct, Notch1, Nppc, Ntrk3, Nxpe3, Ormdl3, Pakap, Parn, Patz1, Pawr,
Pcif1, Pdcd4, Pgap3, Pik3r3, Pitrm1, Pkp2, Plk-ps1, Plscr3, Ppp1r36, Prag1, Pramel13, Prpf18, Prr14, Prr3, Ptch1, Ptk7, Ptpn13, Pwwp2b, Rab4a, Rasl11a, Rassf10, Rassf6, Rbm15b, Repin1, Reps1,
Rhbdf2, Rhpn2, Rims1, Rnf34, Rnf41, Rnf43, Robo1, Rogdi, Rpl5, Rps24-ps3, Rtf1, Sack1d, Sgip1, Sh3yl1, Sinhcaf, Slc1a4, Slc38a6, Slc39a11, Slc3a2, Slc6a13, Smad2, Snai2, Sox12, Spata2l, Spats2,
Spring1, Srebf2, Srgap3, Ssx2ip, Stx6, Susd4, Taf1b, Tafa5, Tcf3, Tchh, Tecta, Tekt5, Tiam2, Tmeff1, Tmem181a, Tmem181b-ps, Traf4, Trp53bp2, Trp53i11, Tulp3, Unc5b, Upk1a, Upk1b, Usp22, Vangl2,
Vgll4, Wdfy1, Wdr35, Wdr47, Wdr6, Whrn, Wnt10b, Wnt5b, Xrcc1, Xrcc5, Zbtb2, Zbtb48, Zfp146, Zfp251, Zfp282, Zfp365, Zfp410, Zfp46, Zfp523, Zfp553, Zfp623, Zfp687, Zfp740, Znrf3

Down-regulated or lower (249):
AB124611 Abcg3 Adap2 Aif1 Aldh3b1 Aoah Ap1s2 Apobr Apol9a Apol9b Arhgap4 Arhgap9 Arl11 Arrb2 Art2a Batf2 BC028528 BC147527 Bex6 Bin2 Bst1 Bst2 Btk Btnl2 C3ar1
Calml4 Cbr2 Ccdc180 Ccdc88b Ccr2 Ccr5 Cd180 Cd300a Cd300c2 Cd300ld3 Cd37 Cd48 Cd53 Cd5l Cd68 Cd84 Cept1 Cfb Clec12a Clec14a Clec4a1 Clec4a2 Clec4a3 Csf3r Ctss
Cxcr3 Cyba Cybb Cyrib Hrh2 Dhx58 Dnajb9 Dram2 Dse Ecrg4 Epsti1 Epyc F7 Fbxw10 Fcer1g Fcgr1 Fcgr3 Fcgr4 Fermt3 Fes Fgl2 Folr2 Gab3 Gbp3 Gbp5
Gbp6 Gbp7 Gdf3 Glipr1 Glis3 Gm12250 GM21967 Gm5150 Gm5431 Gmfg Gng2 Gnpda1 Grn Gzmb Hacd4 Hcls1 Hhex Hk3 Hpse Ifi203 Ifi204 Ifi205 Ifi209 Ifi211 Ifi27l2a
Ifi44 Ifi47 Ifit1 Ifit1bl1 Ifit2 Ifit3 Ifit3b Igsf6 Iigp1 Iigp1c Il18bp Il21r Inpp5d Irf7 Irf8 Irf9 Irgm1 Isg15 Mpp1 Klhl6 Klra13-ps Klra2 Klrc1 Klrc2 Klre1
Klri2 Kmo Lbx2 Lgals3bp Lpar4 Lpxn Lrrc25 Ly6c2 Ly86 Ly9 Lyl1 Lyn Milr1 Mndal Ms4a4b Ms4a4c Ms4a6b Ms4a6c Ms4a6d Myo1f Naip2 Ncf1 Ncf2 Ncr1 Nlrp1a
Oas1a Oas1g Oas2 Oas3 Oasl2 Ogn Osr1 P2ry12 P2ry13 P2ry6 Parp9 Pgap6 Phf11b Pik3ap1 Pira1 Pira13 Pira2 Pirb Plac8 Plac9 Plau Pld4 Prokr1 Pstpip1 Ptpn18
Rac2 Reps2 Rinl Rnasel RP24-176A1.3 Rsad2 Rtl3 Rtp4 Samhd1 Sash3 Scamp5 Scarf1 Scart1 Selplg Sfrp2 Sipa1 Sirpa Sirpb1a Sirpb1b Sirpb1c Sirpd Slc11a1 Slc28a2 Slc66a3 Slc7a7
Lat2 Slfn1 Slfn2 Slfn8 Snx20 Snx5 Snx8 Sp100 Sp110 Sp140 Spaca9 Stab1 Stard8 Stat1 Syk Tcirg1 Tfec Tgtp2 Themis2 Tifab Tlr1 Tlr13 Tlr6 Tlr7 Tlr8
Tlr9 Tmem106a Tmem267 Tnfaip8l2 Tnfrsf13b Tnfsf13 Trem2 Treml2 Treml6 Trim14 Trim21 Trim30a Trim30d Tyrobp Uba7 Ube2l6 Ugt1a7c Usp17lc Vav1 Vegfd Was Wfdc17 Xaf1 Zbp1
